# Fumaric acid_A498

Organism: Homo sapiens
Source: Harmonizome dataset Tahoe Therapeutics Tahoe 100M Perturbation Atlas
Set type: drug perturbation
Association: gene-drug perturbation associations by differential expression of gene following drug perturbation
Measurement: gene expression by RNA-seq

Fumaric acid perturbation in A498 cell line (Tahoe Therapeutics)

Increased expression (100):
- ASPH (aspartate beta-hydroxylase)
- MYH9 (myosin heavy chain 9)
- CSF1 (colony stimulating factor 1)
- CCL2 (C-C motif chemokine ligand 2)
- SERPINE1 (serpin family E member 1)
- APOL1 (apolipoprotein L1)
- APP (amyloid beta precursor protein)
- TXNRD1 (thioredoxin reductase 1)
- EEF2 (eukaryotic translation elongation factor 2)
- HLA-B (major histocompatibility complex, class I, B)
- SMAD3 (SMAD family member 3)
- HNRNPA2B1 (heterogeneous nuclear ribonucleoprotein A2/B1)
- NRP2 (neuropilin 2)
- DENND2B (DENN domain containing 2B)
- ABCA1 (ATP binding cassette subfamily A member 1)
- TNIP1 (TNFAIP3 interacting protein 1)
- CP (ceruloplasmin)
- BHLHE40 (basic helix-loop-helix family member e40)
- RRBP1 (ribosome binding protein 1)
- RPL3 (ribosomal protein L3)
- YWHAG (tyrosine 3-monooxygenase/tryptophan 5-monooxygenase activation protein gamma)
- G0S2 (G0/G1 switch 2)
- DDIT4 (DNA damage inducible transcript 4)
- TOP2A (DNA topoisomerase II alpha)
- NAMPT (nicotinamide phosphoribosyltransferase)
- NONO (non-POU domain containing octamer binding)
- SPTBN1 (spectrin beta, non-erythrocytic 1)
- HNRNPA1 (heterogeneous nuclear ribonucleoprotein A1)
- YWHAQ (tyrosine 3-monooxygenase/tryptophan 5-monooxygenase activation protein theta)
- EIF4H (eukaryotic translation initiation factor 4H)
- RBM39 (RNA binding motif protein 39)
- IGFN1 (immunoglobulin like and fibronectin type III domain containing 1)
- RPL4 (ribosomal protein L4)
- CALU (calumenin)
- CA12 (carbonic anhydrase 12)
- B2M (beta-2-microglobulin)
- PTMA (prothymosin alpha)
- LOC112694756 (uncharaterized LOC112694756)
- MSN (moesin)
- SET (SET nuclear proto-oncogene)
- PTPRJ (protein tyrosine phosphatase receptor type J)
- TPM3 (tropomyosin 3)
- ALDH1A1 (aldehyde dehydrogenase 1 family member A1)
- CALR (calreticulin)
- HLA-A (major histocompatibility complex, class I, A)
- ANLN (anillin, actin binding protein)
- GLS2 (glutaminase 2)
- PLEC (plectin)
- CENPF (centromere protein F)
- MARCHF6 (membrane associated ring-CH-type finger 6)
- RAD21 (RAD21 cohesin complex component)
- SRRM2 (serine/arginine repetitive matrix 2)
- NAP1L1 (nucleosome assembly protein 1 like 1)
- P3H2 (prolyl 3-hydroxylase 2)
- FLNA (filamin A)
- PRKDC (protein kinase, DNA-activated, catalytic subunit)
- CAPRIN1 (cell cycle associated protein 1)
- ANKRD11 (ankyrin repeat domain 11)
- UGCG (UDP-glucose ceramide glucosyltransferase)
- NFIB (nuclear factor I B)
- ACTN4 (actinin alpha 4)
- PBX1 (PBX homeobox 1)
- IRS2 (insulin receptor substrate 2)
- RNF213 (ring finger protein 213)
- ICAM1 (intercellular adhesion molecule 1)
- HNRNPA3 (heterogeneous nuclear ribonucleoprotein A3)
- RRM2 (ribonucleotide reductase regulatory subunit M2)
- TNRC6A (trinucleotide repeat containing adaptor 6A)
- PTGR1 (prostaglandin reductase 1)
- ANKRD33B (ankyrin repeat domain 33B)
- GPRC5A (G protein-coupled receptor class C group 5 member A)
- MT2A (metallothionein 2A)
- NUCKS1 (nuclear casein kinase and cyclin dependent kinase substrate 1)
- FAT1 (FAT atypical cadherin 1)
- SF3B1 (splicing factor 3b subunit 1)
- ZMYND8 (zinc finger MYND-type containing 8)
- HSP90AB1 (heat shock protein 90 alpha family class B member 1)
- APOL2 (apolipoprotein L2)
- LMNA (lamin A/C)
- LUC7L3 (LUC7 like 3 pre-mRNA splicing factor)
- DAPK1 (death associated protein kinase 1)
- CNBP (CCHC-type zinc finger nucleic acid binding protein)
- ARGLU1 (arginine and glutamate rich 1)
- TRIM56 (tripartite motif containing 56)
- TRIO (trio Rho guanine nucleotide exchange factor)
- ATP1B1 (ATPase Na+/K+ transporting subunit beta 1)
- ZFP36L1 (ZFP36 like 1 zinc finger CCCH-type)
- HNRNPH1 (heterogeneous nuclear ribonucleoprotein H1)
- SPARC (secreted protein acidic and cysteine rich)
- ARL6IP1 (ARL6 interacting reticulophagy regulator 1)
- LRRFIP2 (LRR binding FLII interacting protein 2)
- GPR107 (G protein-coupled receptor 107)
- HPCAL1 (hippocalcin like 1)
- DYRK1A (dual specificity tyrosine phosphorylation regulated kinase 1A)
- DNAJB6 (DnaJ heat shock protein family (Hsp40) member B6)
- JUN (Jun proto-oncogene, AP-1 transcription factor subunit)
- STAT1 (signal transducer and activator of transcription 1)
- SDC4 (syndecan 4)
- ABCC1 (ATP binding cassette subfamily C member 1 (ABCC1 blood group))
- KLF7 (KLF transcription factor 7)

Decreased expression (100):
- GAPDH (glyceraldehyde-3-phosphate dehydrogenase)
- HSPA5 (heat shock protein family A (Hsp70) member 5)
- ZSWIM6 (zinc finger SWIM-type containing 6)
- VIM (vimentin)
- EXT1 (exostosin glycosyltransferase 1)
- ZCCHC7 (zinc finger CCHC-type containing 7)
- CXCL8 (C-X-C motif chemokine ligand 8)
- HSP90B1 (heat shock protein 90 beta family member 1)
- RABGEF1 (RAB guanine nucleotide exchange factor 1)
- INTS6 (integrator complex subunit 6)
- ARIH1 (ariadne RBR E3 ubiquitin protein ligase 1)
- TFPI2 (tissue factor pathway inhibitor 2)
- FTL (ferritin light chain)
- GPC6 (glypican 6)
- TPT1 (tumor protein, translationally-controlled 1)
- GOLGB1 (golgin B1)
- AKAP9 (A-kinase anchoring protein 9)
- SEC31A (SEC31 homolog A, COPII component)
- PDLIM5 (PDZ and LIM domain 5)
- PDIA3 (protein disulfide isomerase family A member 3)
- KYNU (kynureninase)
- IGFBP3 (insulin like growth factor binding protein 3)
- VCL (vinculin)
- COG5 (component of oligomeric golgi complex 5)
- PALLD (palladin, cytoskeletal associated protein)
- RAI14 (retinoic acid induced 14)
- IARS1 (isoleucyl-tRNA synthetase 1)
- SPDYA (speedy/RINGO cell cycle regulator family member A)
- NUP98 (nucleoporin 98 and 96 precursor)
- BLZF1 (basic leucine zipper nuclear factor 1)
- EGFR (epidermal growth factor receptor)
- TAX1BP1 (Tax1 binding protein 1)
- HERC4 (HECT and RLD domain containing E3 ubiquitin protein ligase 4)
- COG6 (component of oligomeric golgi complex 6)
- UBC (ubiquitin C)
- ABL2 (ABL proto-oncogene 2, non-receptor tyrosine kinase)
- FRMD4A (FERM domain containing 4A)
- PLIN2 (perilipin 2)
- GDI2 (GDP dissociation inhibitor 2)
- CREB5 (cAMP responsive element binding protein 5)
- SOD2 (superoxide dismutase 2)
- SP100 (SP100 nuclear body protein)
- RAB1A (RAB1A, member RAS oncogene family)
- CANX (calnexin)
- CTSD (cathepsin D)
- NDRG1 (N-myc downstream regulated 1)
- SETX (senataxin)
- HIVEP2 (HIVEP zinc finger 2)
- AHNAK (AHNAK nucleoprotein)
- UBAP2 (ubiquitin associated protein 2)
- GBE1 (1,4-alpha-glucan branching enzyme 1)
- MON2 (MON2 regulator of endosome-to-Golgi trafficking)
- PDE4D (phosphodiesterase 4D)
- SLC31A1 (solute carrier family 31 member 1)
- SEC24D (SEC24 homolog D, COPII component)
- COPA (coat protein complex I subunit alpha)
- SUCO (SUN domain containing ossification factor)
- RAB7A (RAB7A, member RAS oncogene family)
- PNPLA8 (patatin like domain 8, phospholipase A2)
- ATP2B1 (ATPase plasma membrane Ca2+ transporting 1)
- TIMP2 (TIMP metallopeptidase inhibitor 2)
- GFPT1 (glutamine--fructose-6-phosphate transaminase 1)
- SPAG9 (sperm associated antigen 9)
- ASCC3 (activating signal cointegrator 1 complex subunit 3)
- TMEM165 (transmembrane protein 165)
- ALCAM (activated leukocyte cell adhesion molecule)
- UBA6 (ubiquitin like modifier activating enzyme 6)
- ASH1L (ASH1 like histone lysine methyltransferase)
- FNDC3B (fibronectin type III domain containing 3B)
- RPS6KC1 (ribosomal protein S6 kinase C1)
- ATF6 (activating transcription factor 6)
- TMEM263 (transmembrane protein 263)
- HM13 (histocompatibility minor 13)
- HMGA1 (high mobility group AT-hook 1)
- RPS8 (ribosomal protein S8)
- TFPI (tissue factor pathway inhibitor)
- RICTOR (RPTOR independent companion of MTOR complex 2)
- DNAJC3 (DnaJ heat shock protein family (Hsp40) member C3)
- ELL2 (elongation factor for RNA polymerase II 2)
- TTC3 (tetratricopeptide repeat domain 3)
- MYADM (myeloid associated differentiation marker)
- TRAM1 (translocation associated membrane protein 1)
- EPAS1 (endothelial PAS domain protein 1)
- CADM1 (cell adhesion molecule 1)
- IQGAP1 (IQ motif containing GTPase activating protein 1)
- DGKI (diacylglycerol kinase iota)
- CRK (CRK proto-oncogene, adaptor protein)
- MSR1 (macrophage scavenger receptor 1)
- LHFPL2 (LHFPL tetraspan subfamily member 2)
- MRPS6 (mitochondrial ribosomal protein S6)
- KCNMA1 (potassium calcium-activated channel subfamily M alpha 1)
- TASOR2 (transcription activation suppressor family member 2)
- MYO1E (myosin IE)
- TPST1 (tyrosylprotein sulfotransferase 1)
- COPB1 (coat protein complex I subunit beta 1)
- SEC24A (SEC24 homolog A, COPII component)
- SEMA4A (semaphorin 4A)
- SCFD2 (sec1 family domain containing 2)
- HSPB1 (heat shock protein family B (small) member 1)
- RND3 (Rho family GTPase 3)
